Set: BRD-A20243730_Danazol_VCAP_24.0_h_10.0_um
Species: Homo sapiens
Database: Harmonizome dataset LINCS L1000 CMAP Signatures of Differentially Expressed Genes for Small Molecules
Set type: small molecule perturbation
Association: gene-small molecule associations by differential expression of gene following small molecule perturbation
Measurement: gene expression by L1000 assay

Increased expression (124):
- 1060P11.3
- ABAT (4-aminobutyrate aminotransferase)
- ABCG2 (ATP binding cassette subfamily G member 2 (JR blood group))
- ACAA1 (acetyl-CoA acyltransferase 1)
- ACSL3 (acyl-CoA synthetase long chain family member 3)
- ADM (adrenomedullin)
- AGR2 (anterior gradient 2, protein disulphide isomerase family member)
- ALDH1A3 (aldehyde dehydrogenase 1 family member A3)
- ALDH2 (aldehyde dehydrogenase 2 family member)
- ANO1 (anoctamin 1)
- ANPEP (alanyl aminopeptidase, membrane)
- ANXA1 (annexin A1)
- ANXA3 (annexin A3)
- ANXA5 (annexin A5)
- ARHGEF18 (Rho/Rac guanine nucleotide exchange factor 18)
- ARMCX3 (armadillo repeat containing X-linked 3)
- ATP6V0D1 (ATPase H+ transporting V0 subunit d1)
- AZGP1 (alpha-2-glycoprotein 1, zinc-binding)
- BIK (BCL2 interacting killer)
- BTG2 (BTG anti-proliferation factor 2)
- CCN2 (cellular communication network factor 2)
- CCPG1 (cell cycle progression 1)
- CD177 (CD177 molecule)
- CD47 (CD47 molecule)
- CDKN1A (cyclin dependent kinase inhibitor 1A)
- CKAP4 (cytoskeleton associated protein 4)
- CLIC5 (CLIC family member 5)
- COBL (cordon-bleu WH2 repeat protein)
- CSGALNACT1 (chondroitin sulfate N-acetylgalactosaminyltransferase 1)
- CUX2 (cut like homeobox 2)
- CYP1B1 (cytochrome P450 family 1 subfamily B member 1)
- DAG1 (dystroglycan 1)
- DDIT4 (DNA damage inducible transcript 4)
- DHRS3 (dehydrogenase/reductase 3)
- DNAJC10 (DnaJ heat shock protein family (Hsp40) member C10)
- EDN3 (endothelin 3)
- ELAPOR1 (endosome-lysosome associated apoptosis and autophagy regulator 1)
- ELOVL5 (ELOVL fatty acid elongase 5)
- ENTREP1 (endosomal transmembrane epsin interactor 1)
- EPB41L3 (erythrocyte membrane protein band 4.1 like 3)
- ERG (ETS transcription factor ERG)
- FABP4 (fatty acid binding protein 4)
- FHL1 (four and a half LIM domains 1)
- FKBP1B (FKBP prolyl isomerase 1B)
- GADD45B (growth arrest and DNA damage inducible beta)
- GCNT3 (glucosaminyl (N-acetyl) transferase 3, mucin type)
- GFPT1 (glutamine--fructose-6-phosphate transaminase 1)
- GLRX (glutaredoxin)
- GOLT1B (golgi transport 1B)
- GPER1 (G protein-coupled estrogen receptor 1)
- GPRC5A (G protein-coupled receptor class C group 5 member A)
- GPX3 (glutathione peroxidase 3)
- H1-0 (H1.0 linker histone)
- HBEGF (heparin binding EGF like growth factor)
- HGD (homogentisate 1,2-dioxygenase)
- HSPA2 (heat shock protein family A (Hsp70) member 2)
- IDH1 (isocitrate dehydrogenase (NADP(+)) 1)
- IL1R1 (interleukin 1 receptor type 1)
- INPP1 (inositol polyphosphate-1-phosphatase)
- IRS1 (insulin receptor substrate 1)
- ISG20 (interferon stimulated exonuclease gene 20)
- ITGA6 (integrin subunit alpha 6)
- ITGB5 (integrin subunit beta 5)
- KDM4B (lysine demethylase 4B)
- KLF4 (KLF transcription factor 4)
- KYNU (kynureninase)
- LGMN (legumain)
- MINDY1 (MINDY lysine 48 deubiquitinase 1)
- MIR22HG (MIR22 host gene)
- MME (membrane metalloendopeptidase)
- MNDA (myeloid cell nuclear differentiation antigen)
- MSMB (microseminoprotein beta)
- MSX1 (msh homeobox 1)
- MT1M (metallothionein 1M)
- MYO5C (myosin VC)
- NAGK (N-acetylglucosamine kinase)
- NAT1 (N-acetyltransferase 1)
- NEDD4L (NEDD4 like E3 ubiquitin protein ligase)
- NEDD9 (neural precursor cell expressed, developmentally down-regulated 9)
- NFKBIA (NFKB inhibitor alpha)
- NKX3-1 (NK3 homeobox 1)
- NRN1 (neuritin 1)
- NT5E (5'-nucleotidase ecto)
- NUCB2 (nucleobindin 2)
- PGM3 (phosphoglucomutase 3)
- PLIN3 (perilipin 3)
- POLD4 (DNA polymerase delta 4, accessory subunit)
- PPM1B (protein phosphatase, Mg2+/Mn2+ dependent 1B)
- PRKCD (protein kinase C delta)
- PRR15L (proline rich 15 like)
- RRAS2 (RAS related 2)
- S100A12 (S100 calcium binding protein A12)
- S100A8 (S100 calcium binding protein A8)
- S100A9 (S100 calcium binding protein A9)
- SAT1 (spermidine/spermine N1-acetyltransferase 1)
- SC5D (sterol-C5-desaturase)
- SCGB1D2 (secretoglobin family 1D member 2)
- SCGB2A1 (secretoglobin family 2A member 1)
- SELENOP (selenoprotein P)
- SERINC5 (serine incorporator 5)
- SERPINA1 (serpin family A member 1)
- SERPINA3 (serpin family A member 3)
- SERPINA5 (serpin family A member 5)
- SERPINB9 (serpin family B member 9)
- SHANK2 (SH3 and multiple ankyrin repeat domains 2)
- SLC26A2 (solute carrier family 26 member 2)
- SLC2A5 (solute carrier family 2 member 5)
- SLC31A2 (solute carrier family 31 member 2)
- SLC35E3 (solute carrier family 35 member E3)
- SLC7A7 (solute carrier family 7 member 7)
- SNAP23 (synaptosome associated protein 23)
- SOCS2 (suppressor of cytokine signaling 2)
- SPDEF (SAM pointed domain containing ETS transcription factor)
- SPINT1 (serine peptidase inhibitor, Kunitz type 1)
- STXBP2 (syntaxin binding protein 2)
- SYNE3 (spectrin repeat containing nuclear envelope family member 3)
- TFAP2C (transcription factor AP-2 gamma)
- TIPARP (TCDD inducible poly(ADP-ribose) polymerase)
- TNS3 (tensin 3)
- TP53I3 (tumor protein p53 inducible protein 3)
- TRPM4 (transient receptor potential cation channel subfamily M member 4)
- WIPI1 (WD repeat domain, phosphoinositide interacting 1)
- XBP1 (X-box binding protein 1)
- ZFP36 (ZFP36 zinc finger CCCH-type)

Decreased expression (129):
- ANP32E (acidic nuclear phosphoprotein 32 family member E)
- BDH1 (3-hydroxybutyrate dehydrogenase 1)
- BLM (BLM RecQ like helicase)
- BRCA1 (BRCA1 DNA repair associated)
- BST2 (bone marrow stromal cell antigen 2)
- CACYBP (calcyclin binding protein)
- CCDC85B (coiled-coil domain containing 85B)
- CCL19 (C-C motif chemokine ligand 19)
- CCNA2 (cyclin A2)
- CCND2 (cyclin D2)
- CCNE2 (cyclin E2)
- CCNF (cyclin F)
- CD81 (CD81 molecule)
- CDC25A (cell division cycle 25A)
- CDC45 (cell division cycle 45)
- CDC7 (cell division cycle 7)
- CDCA4 (cell division cycle associated 4)
- CDK1 (cyclin dependent kinase 1)
- CDKN2A (cyclin dependent kinase inhibitor 2A)
- CENPF (centromere protein F)
- CENPU (centromere protein U)
- CHEK2 (checkpoint kinase 2)
- CKS1B (CDC28 protein kinase regulatory subunit 1B)
- CKS2 (CDC28 protein kinase regulatory subunit 2)
- CLU (clusterin)
- CSE1L (chromosome segregation 1 like)
- CTPS1 (CTP synthase 1)
- CXCL14 (C-X-C motif chemokine ligand 14)
- DHFR (dihydrofolate reductase)
- DTL (denticleless E3 ubiquitin protein ligase adapter)
- ENC1 (ectodermal-neural cortex 1)
- ENPP2 (ectonucleotide pyrophosphatase/phosphodiesterase 2)
- EPN2 (epsin 2)
- ERBB2 (erb-b2 receptor tyrosine kinase 2)
- EXO1 (exonuclease 1)
- EZH2 (enhancer of zeste 2 polycomb repressive complex 2 subunit)
- F12 (coagulation factor XII)
- F8 (coagulation factor VIII)
- FANCG (FA complementation group G)
- FANCI (FA complementation group I)
- FAS (Fas cell surface death receptor)
- FBL (fibrillarin rRNA 2'-O-methyltransferase)
- GAS6 (growth arrest specific 6)
- GINS1 (GINS complex subunit 1)
- GINS2 (GINS complex subunit 2)
- GOLGA8A (golgin A8 family member A)
- H3-3B (H3.3 histone B)
- HERC5 (HECT and RLD domain containing E3 ubiquitin protein ligase 5)
- HES1 (hes family bHLH transcription factor 1)
- HJURP (Holliday junction recognition protein)
- HMGB2 (high mobility group box 2)
- HMGB3 (high mobility group box 3)
- HMMR (hyaluronan mediated motility receptor)
- HOPX (HOP homeobox)
- HPRT1 (hypoxanthine phosphoribosyltransferase 1)
- HSPD1 (heat shock protein family D (Hsp60) member 1)
- IGFBP3 (insulin like growth factor binding protein 3)
- IGFBP7 (insulin like growth factor binding protein 7)
- IL33 (interleukin 33)
- IMPDH2 (inosine monophosphate dehydrogenase 2)
- ITGB3BP (integrin subunit beta 3 binding protein)
- KIF15 (kinesin family member 15)
- KIF2C (kinesin family member 2C)
- LAMP5 (lysosome associated membrane protein 5)
- LDHB (lactate dehydrogenase B)
- LIG1 (DNA ligase 1)
- MAD2L1 (mitotic arrest deficient 2 like 1)
- MCM2 (minichromosome maintenance complex component 2)
- MCM4 (minichromosome maintenance complex component 4)
- MCM6 (minichromosome maintenance complex component 6)
- MELK (maternal embryonic leucine zipper kinase)
- MET (MET proto-oncogene, receptor tyrosine kinase)
- METRN (meteorin, glial cell differentiation regulator)
- MRPS30 (mitochondrial ribosomal protein S30)
- MYC (MYC proto-oncogene, bHLH transcription factor)
- NAP1L1 (nucleosome assembly protein 1 like 1)
- NCAPH (non-SMC condensin I complex subunit H)
- NETO2 (neuropilin and tolloid like 2)
- NME1 (NME/NM23 nucleoside diphosphate kinase 1)
- NPM1 (nucleophosmin 1)
- NUSAP1 (nucleolar and spindle associated protein 1)
- ORC6 (origin recognition complex subunit 6)
- OXCT1 (3-oxoacid CoA-transferase 1)
- P2RX5 (purinergic receptor P2X 5)
- PAICS (phosphoribosylaminoimidazole carboxylase and phosphoribosylaminoimidazolesuccinocarboxamide synthase)
- PAIP1 (poly(A) binding protein interacting protein 1)
- PCNA (proliferating cell nuclear antigen)
- PCYOX1L (prenylcysteine oxidase 1 like)
- PHGDH (phosphoglycerate dehydrogenase)
- PLK1 (polo like kinase 1)
- PLK2 (polo like kinase 2)
- POLR1E (RNA polymerase I subunit E)
- PPAT (phosphoribosyl pyrophosphate amidotransferase)
- PRDX2 (peroxiredoxin 2)
- PRPS2 (phosphoribosyl pyrophosphate synthetase 2)
- PRR7 (proline rich 7, synaptic)
- PTTG1 (PTTG1 regulator of sister chromatid separation, securin)
- RAD54L (RAD54 like)
- RANBP1 (RAN binding protein 1)
- RBBP8 (RB binding protein 8, endonuclease)
- RFC3 (replication factor C subunit 3)
- RFC4 (replication factor C subunit 4)
- RFC5 (replication factor C subunit 5)
- RGS2 (regulator of G protein signaling 2)
- RNASEH2A (ribonuclease H2 subunit A)
- RPA2 (replication protein A2)
- RPA3 (replication protein A3)
- RPL22 (ribosomal protein L22)
- RPL31 (ribosomal protein L31)
- RRM1 (ribonucleotide reductase catalytic subunit M1)
- RUFY3 (RUN and FYVE domain containing 3)
- SERPINE2 (serpin family E member 2)
- SF3A3 (splicing factor 3a subunit 3)
- SIGMAR1 (sigma receptor chaperone 1)
- SRSF7 (serine and arginine rich splicing factor 7)
- ST7 (suppression of tumorigenicity 7)
- TACC3 (transforming acidic coiled-coil containing protein 3)
- TENT5A (terminal nucleotidyltransferase 5A)
- TES (testin LIM domain protein)
- TMEM97 (transmembrane protein 97)
- TOMM20 (translocase of outer mitochondrial membrane 20)
- TOP2A (DNA topoisomerase II alpha)
- TP53 (tumor protein p53)
- TRAP1 (TNF receptor associated protein 1)
- TRIB1 (tribbles pseudokinase 1)
- TRIP13 (thyroid hormone receptor interactor 13)
- UBE2C (ubiquitin conjugating enzyme E2 C)
- VCAM1 (vascular cell adhesion molecule 1)
- WNT5A (Wnt family member 5A)
